HRH1 knockdown 96h HT29
Homo sapiens, Enrichr library L1000 Kinase and GPCR Perturbations

Set type: genes differentially expressed after knockdown, knockout, mutation or overexpression of the named gene
Resource: https://clue.io/

Up-regulated or higher (300):
ACTR6, ADAM22, ADAM3A, ADARB2, ADIPOR1, AKAP11, ANKH, ANKRD40, APP, ARF1, ARHGEF12, ASIC3, ATN1, ATP1B4, ATP5F1C, ATP8A1, ATR, ATXN8OS, AVPR1A, BACH2, BBOF1, BBS9, BFAR, BFSP2, BICC1,
BLTP1, BTG3, C14orf93, CACNA1B, CARS1, CCDC181, CCHCR1, CCL25, CD9, CDHR5, CDK8, CEP104, CEP41, CFAP46, CHST5, CHTOP, CIAO1, CLCN3, COL4A4, COLQ, COX6A2, CYP2U1, DDX28, DDX50, DHX16,
DIRAS2, DLX4, DNPEP, DOP1A, DPH5, DRC3, DSTN, DSTYK, DUSP1, DUSP2, DYRK4, EFCAB6, EIF3M, ELAC1, ELOA2, ETAA1, EXT2, F2RL2, F7, FAAP24, FAM120C, FANCF, FARP1, FASTKD2, FCF1,
FGF1, FGF22, FGF9, FIG4, FKBP14, FOXD3, FRMPD4, FSCN2, GABRA6, GDNF, GEMIN6, GIN1, GNL3LP1, GPR20, GPR6, H2BC15, H4C8, H6PD, HAUS7, HCG4, HDAC2, HDLBP, HEMK1, HLA-C, HOXA3,
HSPBAP1, HTR2C, IBTK, IDH3A, IFI44L, IFNA6, IFNAR2, IGLV4-60, IGSF1, IL10RB, INPP4A, INSL5, IRX5, KAZN, KCNJ15, KCNK2, KIAA1661, KIR2DS4, KL, KLHL12, KMO, KRT34, LATS1, LDHAL6B, LHPP,
LILRP2, LIME1, LINC00588, LOC100093698, LOC100506162, LOC100506935, LOC100507164, LOC257152, LOC441204, LOC57399, LRP2BP, LRP6, LRRC14, LRRC3, LSM14A, MAP2K5, MAS1, MBD5, MBTD1, MC5R, MCPH1, MED17, MED18, METTL25B, MID1IP1,
MINDY2, MMP24, MPIG6B, MRPS2, MSL3, MTAP, MTM1, MTNR1A, MTRF1L, MUC6, MUSK, MVP, MXRA8, MYC, MYL5, MYLK3, NAT9, NCF4, NDUFAF4, NEMF, NGF, NME1, NPTN, NR2C2, NUDT7,
NUDT9, NUMA1, NUP54, OAZ1, OGFRL1, OTUD7B, PALS2, PARVB, PCDHA2, PCDHGC3, PCSK5, PEX14, PEX6, PGK2, PHF3, PI4K2A, PIK3R2, PITPNB, PKD2L2, PKNOX1, PLCB1, PLCH1, PMFBP1, PNPLA4, PNRC1,
POLM, POLR2E, POM121L9P, PON1, PPFIA2, PPP1R9A, PRCC, PRKCE, PRKX, PRMT2, PRMT5, PSKH1, PSMD12, PSMD13, PSMD9, PYGO1, QTGAL, RAD54B, RASSF2, RBM12B, RBM12B-AS1, REV3L, RFX1, RFX3, RGS7,
RNF13, RNF220, RPGRIP1L, RPL4, RPS6KA6, RRP9, SAP30, SARS2, SCAND2P, SCUBE3, SEC14L3, SECISBP2L, SERPINB10, SETDB1, SIGLEC6, SIGLEC7, SIRT5, SLC12A5, SLC19A4P, SLC1A7, SLC35A5, SLC38A10, SMARCA2, SNRPN, SOX2,
SPACA1, SPATA31F2P, SPATA6L, SPATS2, SPOCK2, SPRED2, SS18L2, STAB1, SUV39H2, TACR1, TAF12, TASP1, TBC1D2B, TBX1, TCTN1, TMEM147, TNKS, TNNI1, TOM1, TPM3, TRABD, TRHR, TRIM46, TTC13, TTC21B,
TUB, UBASH3A, UBFD1, UBR2, URB1, USP32, UTP6, VAV3, VGLL3, VPS8, WDR33, WIZ, WNT7A, WRN, XRCC2, ZFP69B, ZFPL1, ZMYM2, ZNF224, ZNF235, ZNF391, ZNF638, ZNF8, ZSCAN18, ZZZ3

Down-regulated or lower (300):
ACSBG2, ACTB, ADAM20, ADAMTS7, ADCY8, ADCYAP1, ADD2, ADNP, AGL, AIF1, AIPL1, AIRE, AKAP1, AKAP17A, ALG3, ALG6, ALS2CL, ALX3, ANK1, ANXA7, AOC3, AREL1, ARHGEF10L, ARL2BP, ATF5,
ATOSB, ATP6AP2, ATP6V1D, ATXN2L, B2M, BAIAP3, BCAP29, BCL2, BMP6, BTRC, BZW2, C10orf88, C5, CACNA1H, CACNA1S, CACNA2D1, CAMK1, CAPZA1, CASQ2, CCDC9, CCL24, CD40LG, CD47, CD93, CDC7,
CDH20, CDK4, CDKL5, CDX4, CETN1, CHD7, CHRNA4, CINP, CLCC1, CLDN4, CLSTN3, CNGB1, CNIH4, CNPY2, CNTFR, COG2, COL5A3, CORO2A, CPLX2, CPNE6, CPNE7, CREB5, CRHR2, CRMP1, CRYGB,
CYLD, CYP26B1, DAGLA, DDAH1, DDO, DDX23, DDX27, DEPDC5, DFFB, DLX6, DMAC2L, DNAJC13, DNAJC16, DPY19L1, EBF2, EBNA1BP2, ECHDC3, EDAR, EEF1AKMT2, EFCAB11, EGF, EIF1AY, EIF1B, ELF1, ENDOU,
EPB41L1, EPS15, ERBB3, EXOC7, FAAH, FAM89B, FDFT1, FHL5, FLJ11710, G3BP2, GCC2, GCNT4, GFRA2, GMEB2, GPR153, GRIK3, GRIN2C, H3C12, HAND2, HCG9, HEBP1, HECW1, HLA-DRB6, HNF1A, HOXC11,
HOXC5, HPX, IGSF9B, IL22, IL33, IL3RA, IQSEC2, IRAK3, ITGAE, ITPK1, JUNB, KDM3B, KDM4B, KDSR, KIAA0040, KIF5C, KPNA6, KRT3, KRT37, LAMTOR2, LGALS9, LGMN, LIMK1, LOC441601, LYL1,
MAPK8IP2, MAPKAPK3, MCUR1, MED31, MEPE, MINK1, MMRN2, MUC8, NCF1C, NCKAP1, NCOA6, NCOR2, NELL1, NEU3, NEUROD2, NPAS2, NPC2, NPFF, NPVF, NSD1, NSL1, NUP93, OGA, OPRD1, OR10H3,
OR12D3, OR3A2, OR3A3, OR52A1, PARM1, PARP1, PARP4, PBX2, PCDH1, PDGFRL, PDHA2, PIK3C2B, PIP4K2C, PITX3, PIWIL2, PKD2L1, PKLR, PMS2P1, PMS2P3, PNP, PNPO, POLR2I, PPY2P, PRDM14, PRDM16,
PRELP, PRKAR1B, PRKCI, PROP1, PROS1, PRPF18, PRR3, PTGES, PTPN1, PTPRN, PUS7, RAB7A, RAF1, RAX, RBM17, RDH5, RECQL5, REST, RETN, RHBG, RNASET2, RND1, RND3, RPA2, RPL41,
RPL7A, RRP1B, S1PR2, SCGN, SCLY, SCMH1, SCPEP1, SEC62, SEMA4F, SF3B3, SH3BP1, SH3GL1, SIK2, SLC11A2, SLC19A3, SLC29A3, SLC2A9, SNCB, SNRNP25, SNTA1, SNX4, SOX1, SPIN1, SPON1, SRRT,
SRSF3, SSBP3, SSTR3, STX10, SVEP1, SYN1, TAF9, TBPL1, TGOLN2, TMBIM4, TMCC2, TMEM106C, TMEM151B, TMEM184B, TMT1A, TNFRSF4, TNS4, TOP3A, TP53BP2, TPCN1, TRAFD1, TRPC7, TSSK1B, TTC9, TUBD1,
TWNK, TYW1, UBTF, UNC13A, USP46, UTP3, VAMP4, VPS13C, VSX1, WDR55, WRNIP1, YWHAH-AS1, ZC3H3, ZDHHC17, ZGPAT, ZKSCAN3, ZMPSTE24, ZMYM3, ZMYND11, ZNF212, ZNF702P, ZNF764, ZSCAN32, ZSCAN5A, ZWINT
